Set: Endotypes Ards Transcriptomics-Standard Input GSE152978 1
Species: Homo sapiens
Database: Enrichr library RNAseq Automatic GEO Signatures Human
Study: GSE152978
Set type: genes differentially expressed between conditions of a GEO RNA-seq study

Up-regulated or higher (250):
L3HYPDH, RP11-262H14.11, TUBB8P7, IQGAP2, LRRK1, RP11-140L24.4, OLAH, PMS2P2, COX18, UNC13C, NUTM2B, GOLGA6L10, ASAH1, ATXN3, NETO2, ZNF292, ZNF138, COX11, OR2A7, PBLD, ABCC13, TMEM213, HLA-DPB2, ST6GALNAC5, DDC,
PPP1R2, PI4KAP2, C1QL3, RP11-565P22.6, CNTNAP3P2, POGLUT3, SMPDL3A, MCCC2, BCAS2, MSLNL, EXOC8, C1RL, SHISA2, HPGD, XKR4, TBC1D8B, RPL3P2, PYGL, AC145212.1, FAM221B, POLR2J3, PDSS2, MICU2, FDPSP7, SHLD2P1,
PRODH, RP11-611O2.3, DENND6A, KLHDC2, LRRC39, HOMER2, RNF139, TRIM58, FEM1C, RP11-545J16.1, TAF9, UBE2A, CMAHP, BTF3L4, TFB2M, PIGA, SORD2P, PGAM2, MBD4, RNASE1, PCDHAC1, F3, TMEM182, ESR1, PDPK2P,
IBTK, HECW2, AC008522.1, PHACTR4, SCGB3A2, PRPS2, SNX2, GGNBP2, ALDH6A1, ANKRD20A1, SLC35A5, ACTG1P9, AHCYL1, CEP70, IMPACT, INTS4P2, ZNF596, MFSD11, MRS2, PRKXP1, NDUFS1, AC007318.5, UPK3BL1, PCGF6, AC097374.2,
GEM, BTG3, RIOK3, CCDC18, SPCS2P4, RHOBTB3, SMURF2P1, ZNF789, OR2A9P, ABCD3, RP11-33B1.1, B3GAT2, RBM45, C2orf72, NOX4, SRSF5, PEX3, CEP295, CDH8, PDXDC2P, MFN1, TBC1D15, TAF4B, USP46, EDA2R,
ENOSF1, RP11-111H13.1, RP11-745O10.4, RPSAP11, PIGW, GUSBP1, FAHD1, HAUS2, ICAM5, ZNF215, PKIB, TM7SF3, USP16, MPP7, CYP3A5, PLA2G12A, CLDN12, NEBL, DYNC1LI1, MFSD8, MAP10, STRAP, DIS3, PNPT1, RNASE6,
SKIC8, TDO2, MDM2, AMPH, KLRF1, GNPDA2, PTCHD4, PLA2G4A, LPAR6, ACSM1, RP11-927P21.5, UBE2F-SCLY, SEC31B, AC008592.3, FRMD4B, PTER, SKINT1L, NPIPA2, UBE2N, DAPK1, GUSBP5, FAM241A, DGKG, DHX36, AOX1,
MAP7, PRMT3, ATP6V0A2, LYPLAL1, SPDYA, ACOT2, ERI2, MPV17L, BCKDHB, MPC1, PIWIL4, RP11-514P8.6, PPP3CA, APOLD1, ORC2, AC008074.1, TTC14, TP53I3, NAAA, ERLEC1P1, RHEBP2, ABCA6, PLEKHS1, FILIP1L, DDX5,
PRICKLE4, GSKIP, SLCO1B3, KYAT3, SLC26A2, ITGA7, AC093642.5, GYPE, STAG3L5P, SLC4A4, CTD-2026D20.3, USP43, GSTM4, CHMP4C, DCHS2, GSTM1, CEP152, KDM6A, PRKAR2B, CHRM3, ABCA11P, DGKB, RBBP9, GEN1, CTD-2576F9.1,
ATOSA, ACOT1, FIBCD1, OR7E7P, MAB21L3, RBMS1P1, SLC1A2, RNF128, CFI, DPM1, PMPCB, MEF2C, AK3, PSPHP1, ZNF587, THUMPD3, TMEM144, ZNF460, DHX32, SLC9A2, MARCHF7, PRSS23, ANKRD20A4P, DOP1A, CTD-3199J23.6

Down-regulated or lower (250):
AC005336.4, AC007192.4, AC069513.1, ACHE, ACTA2, ADAMTS10, ADAMTSL5, ADRA2B, AEBP1, AFF2, ARHGAP25, B4GALNT3, B4GALT4, BACH2, BANP, BCORL1, BEX5, C1QL2, C3orf86P, CA9, CABLES1, CAVIN1, CBFA2T3, CCDC200, CCDC3,
CCND2, CD22, CD99, CDIPTOSP, CDK11A, CDPF1, CDRT4, CENPBD1P, CES1P1, CHP2, CHST13, CHTF8, CISH, COL18A1, COXFA4L2, CPA3, CTSG, CTSW, CTSZ, CXCR5, CYP4F11, DAPK2, DHX34, DLC1, DNAJB1,
DNAJB5, EFNB1, EGR1, EHBP1L1, ENO1P1, EPHB3, EPHB4, ERVFRD-1, EYA2, FBL, FCER1A, FGD1, FKBP4, FLNA, FLOT1, FNDC4, FOXE1, FRRS1L, GATA2, GCNT4, GGTLC3, GLI1, GLIPR2, GNAI2, GNB1L,
GNLY, GPAA1P2, GPR137, GPSM1, GRAP2, HSPA1A, HSPA1B, IL16, IL27RA, IL2RB, IL9R, IMPDH2, INKA2, ITGA2B, ITGA3, ITPKB, KCND1, KCTD19, KLC3, KLHL25, KLK12, KREMEN1, KRT17, KRT17P2, LARP6,
LAX1, LEMD2, LINC03124, LMAN2L, LOXL4, LRFN3, LSP1, LTBP4, MANEAL, MAP1LC3A, MAP3K14, MAP3K3, MAST3, MATK, MBOAT7, MFSD2B, MOB3C, MS4A2, MTRNR2L1, MTRNR2L11, MUC20P1, MYL9, MYOM2, NAB2, NALF2,
NBL1, NBPF26, NCLN, NFE2, NHSL2, NLGN3, NOC2LP1, NOMO3, NOTCH1, NRARP, NRSN1, NT5DC2, NTRK1, NUTM2E, ORAI1, P2RY14, PDGFA, PEAR1, PGGHG, PHF1, PHF14, PHF21A, PIK3CD, PIK3R6, PKP1,
PLCB2, PLOD3, PNCK, POLR1E, PRKCB, PRKD2, PRMT2IP, PROB1, PRSS21, PSPN, PTK2B, PTMS, RAB13, RARA, RASIP1, RASSF10, RBM10, RBM14, RBM23, RBM4, RBP7, RFTN1, RGPD1, RGS14, RNF167,
RNF216, RP11-108K14.8, RP11-1415C14.4, RP11-166B2.1, RP11-371A22.1, RPL12, RPL21, RPL36AL, RPLP1, RPLP2, RPS18P9, RPS26, RPS4Y1, RTL10, RTN4R, RYR1, S1PR3, SAFB, SAMD1, SARDH, SELENOW, SEMA4F, SENP3-EIF4A1, SERPINH1, SHC2,
SHISA5, SIGLEC17P, SIGLEC6, SKAP1, SLC1A5, SLC38A5, SLC6A6, SLCO3A1, SMAD6, SMO, SPINDOC, SPON1, SPR, SREK1IP1, SRPX, ST3GAL3, STAT5B, STIP1, STX8, SYNPO, TAL1, TBC1D10B, TCF3, TCOF1, TEAD2,
TESPA1, TGFB1, TGFB1I1, THNSL2, TIMP3, TLE3, TOP1MT, TPSAB1, TPSB2, TPSD1, TPST2, TRAF2, TSPAN32, TSPAN9, VAV2, WFS1, WNT5B, XCL2, ZBTB46, ZMAT4, ZNF263, ZNF492, ZNF71, ZNF749, ZNF835
